Organism: Homo sapiens
Source: Enrichr library Disease Perturbations from GEO
Set type: genes differentially expressed in disease samples or models against controls
Resource: http://www.ncbi.nlm.nih.gov/geo/

Up-regulated or higher (296):
ATP1B1 TAGLN2 SNRPD2 COX6C CDH1 JTB LDHA CLTC CIAO2A TFF1 HLA-J ATP5F1C SRGN MAGED1 NME1-NME2 RGS1 APOC1 IGK TOMM6 KPNA2 COXFA4 NDUFB9 SSR2 PDIA6 HSPD1
ARF4 SNRPB2 CALML5 VAMP8 CAP1 TSPYL5 H2AC19 COX6A1 HSPA1B NAT1 SULF1 ERH RAD21 LYPLA1 RARRES1 LTAP1 S100A11 H2AJ CPB1 YWHAQ HLA-A C17orf58 PSMA6 MORF4L2 MRPL3
DHCR24 GLYATL2 KRT19 LAPTM4B COL5A2 UAP1 PSMD14 PFN1 CRISP3 FTL COL1A1 CXCR4 EIF3H DDR1 MAL2 COMMD3 SPINT2 SLC25A5 SEC61G LSM1 H2AZ1 GATA3 MMP9 H3P6 SAT1
POSTN S100A16 SCGB2A2 HSPB1 CTSB HMGN1 GLB1 SDC1 SRP9 MT1E SEPHS2 CD74 VCAN HLA-DRA GNG5 H3-3B OST4 SERPINA3 CFL1 RAB5IF MT2A FTH1P5 MDH2 DYNLT1 CXCL10
LAPTM5 STAT1 S100P RBBP7 MXRA5 PSME2 ERBB2 SPP1 MIR21 TBCA COL3A1 NDUFAB1 PPIB H1-2 TMEM258 ACTB HSPA5 GGCT CBX4 GPR160 NAXE TSPAN13 POLR2K CD24 DCAF6
DSP IGHG2 UFC1 PSAP S100A9 S100A8 MT-ND2 TPD52 PPDPF PLAAT4 AGR3 CASC3 LAP3 PTGES3 KRT18 PRDX4 MT-CO1 CRIP1 IGLJ3 SNRPG SDC4 SLC39A6 MLLT11 TUBA1B HLA-DPA1
RPLP0 HSPA8 DNAJC1 CYAT1 HSPA1A HLA-C RPN2 SOD1 LOC100133583 GALNT7 HIF1A PPP1R1B DSTN FTH1 PKM XBP1 ARPC3 PGAM1 ALDOA RAN OAZ1 MT-CO2 MED1 SYNGR2 MAGEA6
TM9SF2 RPL28 SNRPE SSR4 YWHAB NME1 BZW2 CXCL9 CDK2AP1 DAP3 HLA-DRB5 DDX5 JPT1 IGKC ACTG1 PCNA HLA-DMB CALM2 LYZ TOB1 OAT HLA-DRB1 HACD3 MRPS23 SQOR
PRR4 AGR2 H2BC5 WWP1 SNRPB PFN2 CRABP2 PSMB4 DYNLL1 PLEKHF2 YWHAZ TACSTD2 EGFR H2AC6 GAPDH LGALS3BP B2M NHP2 UBC ADAR PPIA CEACAM6 HSP90AA1 SCGB2A1 NHERF1
COL1A2 BZW1 TMSB10 HLA-DQA1 HLA-B HMGN2 MIF STRA13 MSMO1 SARAF IER3 MIEN1 SCGB1D2 FN1 ZNG1A LOC100505937 HSBP1 GPRC5A COL10A1 CGA P4HB IFI30 RPL19 HSPE1 MLPH
RPS2 AGT RPL30 UBB IFI6 TRAM1 TUBA1C EPCAM IGLV1-36 BAMBI MARCKSL1 TUBB NQO1 PTTG1IP UQCRH HERPUD1 TMEM45A NDUFB4 ISG15 PPT1 CHCHD2 NAA20 TIMP1 SFRP2 RNF139
VMP1 TMSB4X PABPC3 PABPC1 KDELR2 H2BC12 SUCO PSMD3 DCPH1 COX8A CCT3 SUMO2 PGK1 SLC38A1 COPS5 CTHRC1 ATP6V0B PRDX1 IFI27 MSL1 MUC1

Down-regulated or lower (303):
DPYSL2, TIMP3, MMD, RPL7A, GYG2, HNRNPA1P10, RPL9, RTN4, EIF3D, CLU, PFDN5, A2M, PRNP, KCTD12, CD302, ITM2B, TOMM7, PLIN4, PLPP3, MYLK, ZBTB4, CDO1, CYB5R3, PLPP1, VWF,
SERPING1, RPL22, ADH1B, MXRA7, LUM, LEP, LDHB, CD81, RPS14, RPS24, EBF1, PDLIM1, CLEC3B, UBA2, GOLGA8H, COMMD6, CCDC80, AKR1C3, RPS21, QARS, RPS26, RPS28, KRT15, FMO2, ECHDC3,
CAV1, AOC3, SYNE3, IGF1, EEF1A1, PRKAR2B, SELENOP, CAT, RPL6, JCHAIN, MYL9, RBP4, EPB41L4A-AS1, CD63, MKNK2, THRSP, RPL26, EMP1, RPS3, S100A10, RPLP2, ADIPOQ, RPL7, BEX3, MRC1,
RPS11, LGALS3, RPL12, MFAP4, ANP32B, GSN, CXCL12, RNASE4, APOD, FBL, PLIN1, SORBS1, COX7A1, RPL37A, EPHX1, EEF1B2, GBE1, CHCHD10, CST3, NSA2, CAV2, RPL13AP6, ZBTB16, SRPX, PDK4,
ACSL1, EIF1, FAU, UBA52, EEF2, RPL29, RBP7, RPL34, FBN1, ADAMTS5, RPL31, RPS3A, LAMC1, RPL37, ID4, SCGB3A1, NR3C1, RPS4X, TPT1, PLS3, RPL27, COL6A3, CCNG1, OXTR, GPX3,
MUCL1, PAM, SAA2, MYL6, NFIB, APCDD1, LTF, TNS1, ENPP2, SPRY2, SDCBP, MGST1, PCK1, SCD, EIF3G, RPL15, MGP, PLSCR4, KRT14, MGLL, SERINC1, KIT, PRXL2A, ISCU, RPL24,
BNIP3L, RPS25, CRIM1, RPL3, TUBB6, RPL35, RPS8, GGTA1P, EIF3L, SLC25A6, CEBPA, EEF1A1P9, CS, TMT1A, RPL36AL, TIMP2, RPS16, MFAP5, GNG11, CHRDL1, NDN, RARRES2, RPL14, PPP1R1A, NEK7,
FHL1, IRS2, AKR1C1, TGFBR3, RPL10A, KRT17, RPS27A, RPL27A, ECRG4, F13A1, CAVIN1, RPS9, RPL36, FERMT2, RPL35A, GYPC, RPS20, UGP2, PFKFB3, ANXA1, RPL23A, PALM2AKAP2, HBB, RPS13, DPT,
ACTA2, LHFPL6, TAGLN, CD36, OGN, GHR, SLC25A3, EGR1, RPL13A, LGALS1, GPAM, CYBRD1, RPS14P3, PMP22, GAS1, MATN2, COL4A2, ADIRF, TRARG1, SEMA3G, GPX1, ATP5PF, LPL, CES1, SERPINF1,
TXNIP, IGFBP6, GJA1, MORF4L1, FABP5, RPL4, ALDH9A1, GPD1, DCN, ITM2A, RPL17, TGFBR2, FABP4, CRYAB, EPAS1, TGFBI, G0S2, TIMP4, DDR2, RPL32, NCOA4, PHB2, FSTL1, ZCCHC24, RPL39,
PRDX6, DEPP1, CIDEC, C1R, SCARA5, RPL36A, ALDH2, NACA, PIK3R1, RNASE1, ARL6IP5, SPARCL1, S100A6, C3, RPS23, VIM, PCOLCE2, NOP53, MEST, C1S, ADD3, FOS, RPL11, CFD, CSRP1,
SFRP1, GPX4, PIP, CXCL14, RACK1, RSL24D1, ADM, RPS12, EFEMP1, RPS17, CCL14, PGM1, DGAT2, ECHS1, HTRA1, RPL13, HBA1, RPL5, TMBIM1, SPARC, RPL21, RPS29, RPS6, S100A4, AQP1,
COL15A1, ARHGEF6, TNXA

Set: invasive ductal carcinoma DOID-3008 human GSE21422 sample 606
Study: GSE21422
